# probucol-5261

Organism: Homo sapiens
Source: Harmonizome dataset CMAP Signatures of Differentially Expressed Genes for Small Molecules
Set type: small molecule perturbation
Association: gene-small molecule associations by differential expression of gene following small molecule perturbation
Measurement: gene expression by microarray

Increased expression (99):
A2M, AADAC, ABCC2, ADAMTS7, AKAP8L, APOC1, ARL4C, ARSD, ATP2B4, BAIAP3, BAZ2A, BCL2, BRF1, C11orf16, C3, CALD1, CAMK2B, CD82, CD83, CD93, CEACAM7, CLCN4, CRTAC1, CRYBG2, DCSTAMP,
DENND1C, DLX4, DTNA, EDA, EFCAB11, EFEMP2, EMID1, FBN1, FBXO2, FBXO40, FHL1, FUT3, FUT4, GEM, GGA1, GM2A, GPER1, GPR143, GPR37L1, GPT, GRIP2, GRK5, H6PD, HNF4A, IGL,
INO80D, KCNG1, KDM4B, KMT2A, LAT2, LDB3, LTC4S, MSI1, MUC5B, MX1, MYO15B, NDUFAF5, NLGN1, NOTCH4, NR2E3, PAPPA2, PCK1, PLA2R1, PLAAT4, PLAC4, PLAT, PMEL, POPDC3, PQBP1, PRLH,
PSG4, PTGDS, RGS10, RPL35A, RSPH14, RUNX1, SCAND2P, SHFL, SLC1A2, SPART, SVIL, SYT11, TAGLN3, TBC1D22A, TM4SF1, TRAIP, TRIM10, TSC2, UPK3B, VPS13A, ZMAT4, ZMIZ2, ZNF224, ZNF423

Decreased expression (98):
ABHD17B AGPAT3 ARHGEF17 AXIN1 BLNK BMP15 CA11 CAMK4 CCDC9 CCNO CHAC1 CLCN2 CLCN5 CLCN6 CLDN1 CRABP1 CRELD1 CTDP1 DDIT3 DIXDC1 DNAAF11 DRC4 DYRK3 EFNA3 ETV6
EVPL FA2H FAM53C FBXO31 FRS2 FSD1 FUZ GLB1L2 GNG3 GNG4 GPRASP3 GPX2 GRAMD4 GRINA GTF2I H2AC17 H4C6 HYI IFI27 IGFBP4 IREB2 KDM8 KIAA0319L LAMB3 LRRC20
MACF1 MAP1S MAP3K14 MAZ MITF MRPS18C MUC3A MUL1 MVD MXD3 NEUROD4 NME5 NOCT NOS1AP OR1D2 PACS1 PADI2 PCDHB13 PCOTH PILRB PLA2G4C PLEKHA6 PLEKHO2 PMCH POLR3D
RAB3D RAB3IL1 RAD54L2 RIPK4 RNF2 RNF39 S100A4 SLC27A6 SLC9A1 SOX12 SP1 STX5 SYNGR3 TCTA TEDC2 TH TNS2 TOM1 TRIP10 ULBP2 VLDLR WDCP ZNF747
